Gene list: BRD-K56470219
Species: Homo sapiens
Database: Harmonizome dataset LINCS L1000 CMAP Chemical Perturbation Consensus Signatures
Set type: small molecule perturbation
Association: gene-small molecule associations by differential expression of gene following small molecule perturbation
Measurement: gene expression by L1000 assay

Increased expression (224):
DUSP22, GADD45B, BECN1, PRSS12, NEIL1, PDHX, DDIT3, MTUS1, FAM174B, BDH2, COPZ2, EML4, SLC5A5, RSRC1, VAMP7, ANKZF1, DEPP1, TMEM131L, ZNRD2, UBL3, MAN2B1, ZNF710, TUBA4B, RAB13, TBC1D8,
SSH3, PAN2, POLDIP2, PECR, USP39, BBS1, COMMD9, NGRN, GADD45G, HPS5, ZNF277, PEX13, KRR1, RARRES1, PMPCB, BCKDHB, TMEM14A, FGA, FKBP1B, TMEM231, ARL6IP5, APIP, SINHCAF, COL11A1, SAP30,
CD9, PLA1A, ANXA4, TBC1D8B, CSNK1A1, ZNHIT3, CP, SSR3, AGFG1, SLC29A2, FIBP, RWDD2B, RNF141, SGK2, RIMBP2, MMP11, DDX50, NDUFS1, GSTA4, USP16, KCNC3, CRYL1, MMACHC, OSBPL9, PLA2G6,
GFUS, MED28, MYOZ1, STK16, SEM1, AMBRA1, PIGP, CYB561, MXD3, FGL1, LSM12, TARBP2, IFNGR2, SLC35E3, LRBA, PGRMC1, HMGB1, IDH2, DBT, FXYD3, MRPL11, THBS2, PLD2, SERPINF1, COMP,
CHCHD7, BACH1, UQCC1, HSD17B12, LZTS3, TIMM23, COA3, TFB1M, SLC12A7, MYL6B, AKR1A1, PNPO, SAV1, COPS7B, PLEKHA1, DPY19L4, MYCBP, SLC2A10, EHF, HAND1, EFNA3, MIS18A, NINJ1, MUC4, GAL3ST4,
PIK3IP1, U2SURP, HOXB5, LRRC61, TBC1D2, CCDC6, MDM2, NNMT, CLEC2B, PDE6D, TMCO6, WBP1L, UBXN1, POT1, LDB1, PHF11, ENO3, TOP6BL, FGB, CEL, RAMP1, ZDHHC13, GTPBP8, DDR1, FBN1,
HOXB9, H6PD, CRLF2, CPOX, ST20, EPYC, NIPSNAP1, WDR41, SMCO4, PHOX2B, SLC9D1, RCN2, IDE, VPS54, DNASE1L1, HMG20A, SLC1A2, TTLL3, SPIDR, KIF26B, IFT88, FAM171A1, SREBF1, MED4, TMEM134,
S1PR1, DCAF6, TMEM126B, RER1, NOAZFP, GMCL1, NKX6-1, RGS4, STAU2, PKD2L1, QSER1, CIB1, TRIM13, SLC66A1, HIPK2, MFN1, SMARCA5, ASCC1, F2R, STON1, FAM193B, UBXN4, GTF3C3, RTP4, CD151,
DNAL4, FGG, AKIP1, ALOX5, GMFG, RNF7, PPIB, POFUT1, DNAJC22, GSTO1, EFHD1, EVI2A, DAPK2, SASH1, CXADR, ZC3H7A, SDHC, RARRES2, CD83, CDK2AP1, EXTL2, DNAH3, NECAP2, YBX3

Decreased expression (461):
OR6A2, PPBPP2, CTAGE1, PPP1R11, RAVER2, BEGAIN, NOVA1, TNN, H2BC12, ZNF510, OR11A1, EPS15L1, RHOA, GNRHR, TAS2R1, SH3GL2, CHD2, ANKRD34C, SEZ6L, KCNA1, GS1-600G8.3, TAS2R16, NPVF, TUBB6, ADAM23,
OTOR, ZNF391, TAF1A, GRIA4, IFNW1, GCM2, GPRC5D, ZNF287, OR2F2, DGKI, ZNF157, TBX4, NOX3, MS4A2, OR2J3, FCGR1A, BEAN1, ADCY10, B3GALT1, CCNJL, KRTAP2-4, SLC26A3, IFNA5, EPHA7, ZCCHC4,
KLHL18, MTMR7, KLHDC8A, EIF1, MCF2L2, KIAA1549L, ZSCAN9, GPM6A, ITGA9, CALCB, ZNF174, NYX, TNP2, XCR1, MCF2, PAX4, SPO11, NR5A1, PVT1, BPESC1, NUDT7, MPPED2, NSUN7, CRYGB, SLC2A4,
OGN, MC5R, FAM135A, MGAT4C, CADPS, HDAC4, HSPA12A, BAIAP2L2, NMBR, BRAP, RNPS1, IFNA16, LHCGR, IMPG1, MYO3A, WNT2B, DMWD, FGF12, MAML3, RBL1, GPX5, SMARCA2, PPP1R12B, USP2, TACR1,
SCN1A, BYSL, SYCE1L, ZNF180, SMCHD1, LPAR4, PURG, QTRT2, CNNM4, ZNF711, ZNF34, HLA-G, EXOC6B, TTC9, NEUROD1, BCAN, TDRKH, RRP15, BMP5, TMEM39B, HRH4, CHRM2, TPI1, LCOR, NACA4P,
MAGEC3, CNR1, OPN1SW, PRDM4, GRIN2B, ZNF480, CADM3-AS1, PAPOLB, ZNF695, FOXE1, TLK2, FUT9, SLC25A6, EPHB1, SLC67A2, MGAM, LDHAL6B, MORC1, PDZD7, DHX30, GID4, USP29, POU1F1, TRMT44, SIGLEC6,
ZNF81, IFNA1, ST3GAL4, ADAMTS7, HAUS6, CYLC2, VPS50, GALR1, TTC28, GCM1, SEMA6D, TULP2, HNRNPU, CLCA3P, SLC8A1, H2BC13, OR1A2, TPMT, DIAPH3, PLCXD1, SPATA2, TSBP1, ZNF674, MAML1, ADAM29,
CELF3, GYPA, EPB42, GUCY2F, HERC4, ABCF1, PLEKHA2, AGBL3, ZNF574, GMEB1, TFE3, HNRNPA3P1, GOSR1, ZNF84, DEPDC5, CDC45, RNF187, HCN4, RAB3GAP1, CA10, MC3R, DOCK5, FLRT1, PTHLH, CCDC82,
MC2R, INSM1, DSCR4, VENTXP1, SPICE1, RFPL1, ZNF749, FAM13C, ADGRV1, SLITRK3, MYO7B, NRBP1, GAN, OR1E1, C10orf88, NRDE2, KCNJ3, FXR2, PRDM14, KIF24, C6orf47, GCK, GRIK3, TNMD, DCX,
GABRG3, ZNF41, CDH9, TSHB, KRTAP9-9, OR7A10, SHCBP1, RRP12, PAQR5, XIAP, KIAA0408, ZNF329, GLRA3, AP4E1, ZNF609, BSN, MAP2K7, ZNF35, ZNF227, TRPC5, SI, DHFRP3, GPM6B, OGDH, UBQLN3,
ZNF432, IL4, ELAVL2, ST8SIA3, ASTN1, REN, TPSAB1, TNFRSF13B, OR2W1, PCDHA6, SLC6A20, FAM110B, SNX29P2, BMP8B, DENND2A, IL9, HHLA2, KNOP1, FGF4, AAR2, RAB9BP1, GPR25, SAA3P, CDK12, ADGRB3,
CCDC144A, PLK4, MARK3, VLDLR, B3GALT5, APOBR, ELMO2, MDC1, TMEM115, ZNF236, TRIM36, YY1AP1, CFAP68, TXK, RALYL, MROH9, OR7A17, SLC24A2, ZNF780B, CLSTN2, ANKRD36BP2, FBXO4, MTMR10, FGR, SLC25A31,
SCN11A, SNRK, TLL1, ZNF484, GTPBP10, MYBPH, RAB7A, ZKSCAN8, RNF17, NDRG1, IFNA2, KRT35, DMP1, SRPRA, PSG9, CSHL1, RBMY2FP, ZG16, HGFAC, TEX15, SSTR2, RGS7, ADAM7, PTBP1, ZNF223,
BRS3, ADRA2A, PLSCR2, NARS1, CENPQ, ZNF222, OR2B2, STIM1, KCNB1, ZNF135, PBOV1, SRSF5, ZNF702P, HBBP1, CBFA2T3, ZNF468, PARP1, CST4, ZZEF1, PI3, ULK4, LRRTM4, AQR, ZNF571, CENPI,
ZNF813, CD177, RABIF, LRIG2, ZBTB33, ZNF835, PDE1B, AMELX, AUNIP, GYPE, PDE6C, SIX6, TESPA1, ARF1, TACO1, ARHGAP11A, CRB1, TUBGCP4, DGS2, APLP2, GEMIN4, SLC47A1, MIA2, IFNA8, ZNF471,
KNL1, GPATCH2L, NOL10, ZFP30, CLSPN, OR2J2, GNAT3, CDH4, ZNF80, PI4K2A, IGSF9B, SCN2B, BAG5, TRAIP, POLR3B, DKK4, WRNIP1, MTOR, MC4R, OR7E24, ADTRP, CEP97, FBXW11, LEP, TRIM58,
ORC6, PHB2, DCTN5, MYO16, CA4, SLTM, PTH, GRIA2, CHMP1A, NFASC, PHLDA2, NFRKB, RARS2, PDZRN4, YRDC, TSPAN2, ADAMTS6, SCN7A, PLA2R1, CNTN6, LY9, GNRH1, EEF2, FOXJ2, MCHR1,
KLHL4, MSH4, OR3A3, MAGEB3, ADAM2, FERRY3, EML1, KERA, CYP2A6, TENT5C, TNFSF13B, ZNF667, CHML, ZNF234, AMPD1, B4GALT3, TRPC6, ZNF117, EIF2S1, GIPR, CEBPA, FBXO46, ATP5F1A, ALAS1, TNNI3K,
KDR, ZIC3, TCEAL2, KCNV2, MCL1, ACO2, ZFP37, MS4A12, ZNF492, TSKS, KISS1
